# AD-23-AN14_10uM

Organism: Homo sapiens
Source: Harmonizome dataset NIBR DRUG-seq U2OS MoA Box Gene Expression Profiles
Set type: drug perturbation
Association: gene-drug perturbation associations by differential expression of gene following drug perturbation
Measurement: gene expression by RNA-seq

Dose=10uM, Tranilast, Urate Transporter 1 (URAT1) Inhibitors;Indoleamine 2,3-dioxygenase Activators;IFN-gamma Production Inhibitors;IL-2 Production Inhibitors;TNF-alpha Production Inhibitors;IL-10 Production Enhancers;IL-4 Modulators;Signal Transduction Modulators targeting HEXB, IDO1, TRPV2, SLC22A12 (Novartis, 5282230)

Increased expression (3):
NONO, RPL18A, NT5DC2

Decreased expression (1):
ARL8A

Link: https://pubchem.ncbi.nlm.nih.gov/compound/5282230
